Organism: Homo sapiens
Source: Enrichr library L1000 Kinase and GPCR Perturbations
Set type: genes differentially expressed after knockdown, knockout, mutation or overexpression of the named gene
Resource: https://clue.io/

Up-regulated or higher (300):
LINS1, RRP8, IQSEC2, TUB, MORN1, MAP1S, PPARD, DNAJB12, ART1, CD244, FAM76A, STK17B, TBX2, NECAP1, NF1, MNAT1, EEF2KMT, TMEM238L, IFNA10, ATP10A, RXFP3, PMS2P2, RAC3, ABCD4, ADGB,
DMPK, LINC01558, GDF9, DLGAP1, ZNF668, KRT85, LINC01565, MED14, MAML3, GUCY1A2, PDLIM7, HTR1D, LHX1, WASF3, RLBP1, UTP11, CFAP74, ABTB2, DDT, GRHL2, SH2D3C, FKBP9, MPL, AOC2, FCGR1BP,
TBC1D4, LOC100131510, MATN1, SIGLEC6, CST8, DYRK1A, TAOK2, SREBF2, RPL32, FLJ13224, FBP2, EIF2B2, PCDH11Y, COPG2IT1, GNAT1, DGKG, TESPA1, PPAT, S100A5, CCT8L2, MRPL24, RECQL5, H4C8, FEZ2, KDM8,
DPY19L1, CCL16, NPY4R, SLC12A4, CACNA1B, CNNM1, MRM1, MASP2, NOP14-AS1, KRT19P2, MTNR1B, OR1D2, LPAL2, CCT8, OR2F1, CCDC40, EGFR, OR7C1, LRP2BP, BEAN1, AP4E1, PHF20L1, KIF25, PVT1, TUBA8,
NPC1, LRCH1, SCLY, FAM13C, FLJ11292, H2BC13, C5AR2, MAPK4, NCDN, ELL, GSTZ1, NPAS3, RNF185, ANKH, DOT1L, LOC79999, TTLL5, ARF1, NPHP1, AHNAK2, GML, LCOR, NUP88, ABO, RPL23A,
SOX5, NR4A1, TLR4, ESRRA, SSR1, BAIAP2, CHRNA6, ATP2B2, GSN-AS1, HES2, BRSK2, TBC1D19, MEF2D, QKI, TMPRSS15, GCGR, CMKLR1, DCAF4, RARA, POFUT2, BCAN, PDE10A, ERC2-IT1, BMP8A, RPAIN,
PDE1C, TIAM1, ADGRB2, PREX2, FAM224A, OSBPL10, NOS2, FOXN1, TDRKH, OR6A2, UBXN7, PAPPA2, ELP6, KLHL35, FGF18, DLGAP2, CABP2, BMP6, GPT, GLRX, CHRNA4, TAS2R8, GADD45B, ERN1, IGLV6-57,
ZCWPW1, PAX8, FTSJ1, NSL1, ADAM8, POLR2K, H4C7, ADRA1A, CT55, KANSL3, TPMT, ITGB3, UNC5C, FBXW10B, POU3F3, LOC389906, PCDHGC3, KMT2D, SUPT4H1, PCDHA5, OR12D2, OCLM, TTC9, TTLL7, CEBPA,
ULBP1, DNM1, SQSTM1, SLC6A5, RPRD2, POLDIP2, ACOX3, RPS24, SYNJ2, IL13RA1, CYTH3, QPCTL, SLC5A4, CALCR, ZNF771, GJA9, EYA3, TAF9B, OR2J2, PMS2P3, COL19A1, CCDC85B, SPAM1, ADAM5, ATP6V0A2,
LMAN1, SDK2, TRIM48, ARHGAP35, TBC1D17, ANGPT1, RAB31, MTRF1L, NKX3-2, HOXA3, C1QL1, ZNF507, SKIC8, LOC157562, FCGR1A, H4C1, CCDC92, PRKCG, OR2B2, LOC646934, GPR107, BFSP2, AGTR2, DELEC1, TCP10L,
GRM6, TCTN1, FETUB, CREBBP, RAB27B, DRAP1, QTGAL, THTPA, KIAA0509, RFX3, MTMR2, NFATC3, MED18, MCM3AP, RPA4, RGSL1, MOS, RPL19, HCN4, OTUD7B, SCUBE3, PRLH, ADRB2, KCNH1, URB1,
ADAMTS20, TSC22D2, RBP3, RFX1, KLF17P1, SULT1B1, BCL2L10, POMT2, CFAP43, RPL17, HUWE1, SSX7, GUK1, LOC730227, RDH8, IL17A, MYBPC3, APOC4, RPS3A, SPP1, FAM86C1P, ABCF2, GLP2R, CCDC82, GPR31

Down-regulated or lower (300):
TNFRSF21 PIP4K2C CNGB3 SVEP1 ELOA2 TBC1D8B RPS6KA1 MAGEB4 PLK4 OR2H2 ZMYM6 CHMP7 TAPBPL LRRC40 KCTD2 GPR25 SNTA1 OXCT1 TMEM97 ARMCX6 TMPO GPR50 ILRUN REPIN1 CTDSPL
CKAP2 ST8SIA3 EEF1A1 AGL NFKB2 GPX5 ZFP37 ECH1 UPK3A MGST3 OPN1SW GNPAT EIF4EBP2 CMA1 CYLC2 TNFSF8 SLC16A5 ASCL2 MSR1 H2AX TRAIP SLC16A10 IFT122 KIF11 NEUROG3
COMMD4 CDK1 TSR2 EBF2 PARP11 RPL9 BLTP1 ZNF157 MSH6 SLC6A2 MAGEL2 PHF2 SET LIPA SBSPON FBXL15 LINC01587 PSME1 MIR600HG AAR2 INTS3 ZSCAN12 CDC6 AMOT HOXB8
PRX SLC49A3 RPN1 ETNK2 FIRRM ODF1 CUL4A RUFY3 MAGEC3 CIRBP SLC5A2 NELL1 EXTL3 PHGDH EXOC6B DTL PCNA RBBP9 ETV7 THADA HSF2BP SMC2 RPL30 ITGB5 CBFA2T2
ELP1 GALR1 PAPOLG F2R ADD1 CREBL2 MRPS16 NOVA2 RNH1 NR2F6 TSKS PRPS1L1 STARD7 WASL EFHC2 DSG1 JPH3 AP4S1 TIMELESS PARP1 SPX LRRC47 IGH SUV39H1 PRND
ZNF484 PACC1 PPP1R2C PAPOLB MAPK13 MTNR1A OLFML1 DGKQ ETV3 CDC45 CFTR NCR1 PIK3C2B RNF8 NENF PRKN OSBPL2 TIGD6 PTPN1 PRDM16 PEX5 SOX2 NEDD8 AQR SLC18A1
PPP2R1B PKMYT1 MEAK7 RAD17 SCN10A TNNI3K MTMR7 PCDHGA11 CENPO CPVL TMEM94 KIAA0087 ANP32A TUG1 CRYBA1 MRPL20 RAD54B ZNF253 DERA RPL39 POU1F1 OPRL1 TMLHE RPS28 PRDM2
GP2 FOXJ2 IARS2 PSMD5 RBM12 JPT2 PRDM11 CORO2A LOC282997 ENOX2 LGALS4 DAPK2 KCNJ9 INSL6 FEN1 GABRR1 SNX19 MYO1B VAV2 TOPBP1 KCNQ1 CCNB1 NUP85 PISD CPLANE2
TAOK3 SMYD5 STK4 FANCA FBXO4 CCDC121 PTGDR PRDM14 HTR6 CRYGA RAVER2 CDC25A ADGRF1 RAD51 AKAP6 ACTL7B KIF18B RNF220 MYLK3 CDCA8 RPL37 ZMYM4 PRKACG MVK BIRC5
PNMA3 EDEM1 H3C7 ID2B RPIA GIPR CHAF1A CDC42 SLC75A1 DNMT3L TRMT44 ZKSCAN3 C1orf159 RABGAP1L YPEL1 MYH15 ABCC9 PPP3CB UBQLN3 INTS14 TMEM222 FOXE3 BPY2 CTRC APAF1
SRBD1 KRT76 LOC100131298 KIF20B RPGRIP1L STEEP1 C13ORF41 HIC2 FAM163A CAT ABHD8 VWA7 CNOT1 PARG BICDL1 GPR27 INHA CCL13 STK38 EFCAB14 LOC100287590 KCNS3 STMN1 GPATCH3 INSL3
RND1 GYPE EFCC1 IL12B SMC3 COL1A1 OMD CYB561 DKFZP547G183 LYPD3 RBL1 SCCPDH AZI2 CALB2 CYLC1 HMHB1 SCAPER RPS29 HMGB3P1 LGALS8 SNPH ASB9 ZZEF1 MILR1 RPL34

Set: MAPK13 knockdown 96h HT29
